# BRD-K47555438

Organism: Homo sapiens
Source: Harmonizome dataset LINCS L1000 CMAP Chemical Perturbation Consensus Signatures
Set type: small molecule perturbation
Association: gene-small molecule associations by differential expression of gene following small molecule perturbation
Measurement: gene expression by L1000 assay

Increased expression (197):
RPS4Y1, PAPOLB, SPATA31F2P, EIF1AY, ZFY, ZNF780B, SHB, SLC5A12, USP9Y, TTTY15, CDY1, PKD2L2, RS1, MSX2, ZNF80, CCDC144A, MSH4, HCRTR1, ZNF460, ZBTB33, DDX3Y, NOX3, DOCK5, SPICE1, TDRKH,
PDE6C, NPBWR2, PSMD9, GADD45G, KDM5D, SPACA1, NLGN4Y, CD1D, PAQR5, STAMBPL1, RNF8, OR2F2, AKAP5, TRPC5, MPL, SLC35B1, GARNL3, RAVER2, GLRA3, CARMIL1, ADRA1D, RAB9BP1, MCF2L2, FEZF2, TRMT44,
PRKY, PTH, TLL1, HNRNPA3P1, SUV39H2, MLNR, MTRF1L, CNKSR2, CNDP2, DGKE, GLO1, GPR68, ZNF749, LINC01587, GNE, OR2W1, ADRA1B, HCRT, SPO11, AP4E1, ATP11A, SNX29P2, TNP2, GRHPR, CDH16,
MBNL2, BPNT1, TAF13, HTR7, DIS3, OPRM1, MYEF2, DRD1, IL13RA1, IMPG1, KCNK13, BMP6, SLC12A1, DIAPH3, RBMY2FP, FOXD3, KNL1, ZNF407, NQO2, RAB27B, GSC2, EFNA2, RAD21L1, RCAN3, ADAMTS20,
CTAGE1, POU1F1, DRD3, GP6, GCM2, ZNF674, VHL, IL17A, LZTS1, FCGR1A, SYCE1L, CLCA3P, LINC00588, CDH9, POU6F2, ZNF234, BEND5, BCO1, FAABTP, SIGLEC6, HEXA-AS1, BRCA2, ATP1B4, KCNB2, SIX6,
DIAPH1, FBXO11, ADCY10, SLC13A1, AGBL3, GJA5, EDEM2, ACOXL, RNF125, CFAP68, KCNV1, RALGAPA1, ZNF157, KL, HRH3, TEX12, NIN, FAM135A, ICAM4, PCGF1, ATXN3L, H3C1, ZMYM5, FBP1, RASA2,
PCDHA6, ZNF41, ZNF214, BPESC1, MYO7B, BMP15, PAX4, LCOR, RWDD1, SEMA3D, GPR22, LSM7, HYAL1, ARPP21, BTBD7, CAMTA1, IFNA5, TNFRSF11A, TBC1D22B, DENR, NEUROG2, TMED2, HERC4, PPT1, ARSB,
LRAT, RFPL1, CYP2B6, TAS2R10, ARPC2, DHFRP3, TDRD1, HRH4, CANT1, NDUFA2, NAGPA, ELF5, MORC1, FETUB, EPN3, GPR39, MBTD1, BPHL, TULP1, SYCP2, MKKS, FUT3

Decreased expression (121):
XIC, OR1F1, CD40LG, CHST8, APC2, NPEPL1, INE1, TEX11, NOX5, LYN, ALDOA, GYG2, RPL39, COL4A5, CTRL, CFAP74, ZFHX2, RBPJL, CETN1, C11orf16, PROP1, HPS1, FAM182A, NPPA, LRIG1,
KEL, SSX3, OLIG2, KDM5C, USP19, CFAP45, LUZP2, EPHA3, CNTN2, GDF2, MIR9-1HG, POU6F1, AOC4P, CD82, RPL27, FOXJ1, VIPR2, CEND1, KCNH2, TSC22D4, ADRB3, TIMM23, STAT5B, EFHC1, VRTN,
MAPT, SIGLEC15, TAF15, POLG, SH3BP1, MAP3K19, BBOF1, BAHCC1, ZC3H13, NHLH1, HTR6, MPPED1, NEAT1, UST, TRPV6, HHAT, TSNAXIP1, POU2F2, DSCAM, IFNA17, PDZRN3, CRYGC, NCR2, GGTLC2, CDC20,
ELK1, SGCD, KLF1, STARD13, REC8, CLCN1, HNRNPH2, RBM17, CCR7, CRTC1, CLTC, YLPM1, REEP2, USB1, MIR124-1HG, DLEC1, PHLDB1, KCNQ1DN, CDC42EP2, SLC43A1, IL13, EED, NCAN, KCTD7, NOC2L,
DZIP3, DNAAF1, LILRA3, VCX2, STK11, RSPH6A, EDA, ABCG4, HOXA3, DES, GAL3ST4, PRSS1, DNAH6, PXMP2, MADCAM1, TMEM164, AIRE, ZBTB43, MYOD1, KCNJ6, TNK2
